LJP006 MCF10A 3H-dasatinib-0.12
Homo sapiens, Enrichr library LINCS L1000 Chem Pert

Set type: genes differentially expressed after treatment with a drug or compound
Resource: https://clue.io/

Up-regulated or higher (76):
- S100A9 (S100 calcium binding protein A9)
- COL1A1 (collagen type I alpha 1 chain)
- CSTA (cystatin A)
- GLUL (glutamate-ammonia ligase)
- RCAN2 (regulator of calcineurin 2)
- APOBEC3B (apolipoprotein B mRNA editing enzyme catalytic subunit 3B)
- CHRDL1 (chordin like 1)
- MT1M (metallothionein 1M)
- AQP1 (aquaporin 1 (Colton blood group))
- HOXA5 (homeobox A5)
- FGFR3 (fibroblast growth factor receptor 3)
- MMP7 (matrix metallopeptidase 7)
- RGS2 (regulator of G protein signaling 2)
- NFIL3 (nuclear factor, interleukin 3 regulated)
- FGFR2 (fibroblast growth factor receptor 2)
- LGALS1 (galectin 1)
- STAT1 (signal transducer and activator of transcription 1)
- AQP3 (aquaporin 3 (Gill blood group))
- CPOX (coproporphyrinogen oxidase)
- FBLN1 (fibulin 1)
- CTSZ (cathepsin Z)
- SRGN (serglycin)
- MREG (melanoregulin)
- TUBA1A (tubulin alpha 1a)
- PAPSS2 (3'-phosphoadenosine 5'-phosphosulfate synthase 2)
- SCGB2A1 (secretoglobin family 2A member 1)
- HES1 (hes family bHLH transcription factor 1)
- CRYAB (crystallin alpha B)
- FAR2 (fatty acyl-CoA reductase 2)
- CXCL12 (C-X-C motif chemokine ligand 12)
- C3 (complement C3)
- VCAN (versican)
- ADGRG2 (adhesion G protein-coupled receptor G2)
- SERPINF1 (serpin family F member 1)
- ATP1B3 (ATPase Na+/K+ transporting subunit beta 3)
- COL15A1 (collagen type XV alpha 1 chain)
- CYP1B1 (cytochrome P450 family 1 subfamily B member 1)
- DCN (decorin)
- POSTN (periostin)
- PDCD4 (programmed cell death 4)
- CLCA2 (chloride channel accessory 2)
- GAS1 (growth arrest specific 1)
- COL4A5 (collagen type IV alpha 5 chain)
- FGB (fibrinogen beta chain)
- TMEM45A (transmembrane protein 45A)
- MGP (matrix Gla protein)
- HLA-DPA1 (major histocompatibility complex, class II, DP alpha 1)
- S100A8 (S100 calcium binding protein A8)
- COL3A1 (collagen type III alpha 1 chain)
- ANXA1 (annexin A1)
- HLA-DRA (major histocompatibility complex, class II, DR alpha)
- NDRG1 (N-myc downstream regulated 1)
- PLCB1 (phospholipase C beta 1)
- NMU (neuromedin U)
- NIBAN1 (niban apoptosis regulator 1)
- MAN1A1 (mannosidase alpha class 1A member 1)
- PERP (p53 apoptosis effector related to PMP22)
- BTG1 (BTG anti-proliferation factor 1)
- LITAF (lipopolysaccharide induced TNF factor)
- ACTA2 (actin alpha 2, smooth muscle)
- TPBG (trophoblast glycoprotein)
- KRT15 (keratin 15)
- S100A7 (S100 calcium binding protein A7)
- CP (ceruloplasmin)
- TOB1 (transducer of ERBB2, 1)
- DIXDC1 (DIX domain containing 1)
- CA12 (carbonic anhydrase 12)
- TSC22D3 (TSC22 domain family member 3)
- CFD (complement factor D)
- RELN (reelin)
- ANPEP (alanyl aminopeptidase, membrane)
- CCND2 (cyclin D2)
- TIMP1 (TIMP metallopeptidase inhibitor 1)
- S100P (S100 calcium binding protein P)
- LPAR6 (lysophosphatidic acid receptor 6)
- KMO (kynurenine 3-monooxygenase)

Down-regulated or lower (39):
CD37 ADRB2 SRSF7 ZBTB18 FST EFNB2 SERPINE1 ODC1 IGFBP3 EGR1 EREG HGF SNX7 MSLN ALDH1A3 IL1B FKBP11 CCN1 CXCL1 JUN CDK5R1 NRIP1 TTC3 F3 NRG1
FOSL1 SERPINB2 SMAD3 TRIB2 TUBB2A PRKCI CXCL3 NKX3-1 DUSP6 IGL HMGA2 RHOB DDAH1 CDCA4
